Set: Irinotecan (hydrochloride)_NCI-H2122
Species: Homo sapiens
Database: Harmonizome dataset Tahoe Therapeutics Tahoe 100M Perturbation Atlas
Description: Irinotecan (hydrochloride) perturbation in NCI-H2122 cell line (Tahoe Therapeutics)
Set type: drug perturbation
Association: gene-drug perturbation associations by differential expression of gene following drug perturbation
Measurement: gene expression by RNA-seq

Increased expression (100):
- TRIO (trio Rho guanine nucleotide exchange factor)
- HSP90AB1 (heat shock protein 90 alpha family class B member 1)
- SRRM2 (serine/arginine repetitive matrix 2)
- IQGAP1 (IQ motif containing GTPase activating protein 1)
- ESYT2 (extended synaptotagmin 2)
- MYH9 (myosin heavy chain 9)
- OGA (O-GlcNAcase)
- EZR (ezrin)
- IRS2 (insulin receptor substrate 2)
- FAM13A (family with sequence similarity 13 member A)
- MACF1 (microtubule actin crosslinking factor 1)
- ATP2C2 (ATPase secretory pathway Ca2+ transporting 2)
- LRRFIP1 (LRR binding FLII interacting protein 1)
- PLEC (plectin)
- SBF2 (SET binding factor 2)
- GBE1 (1,4-alpha-glucan branching enzyme 1)
- SAMD4A (sterile alpha motif domain containing 4A)
- RPL23 (ribosomal protein L23)
- SPTBN1 (spectrin beta, non-erythrocytic 1)
- BACE2 (beta-secretase 2)
- SSBP2 (single stranded DNA binding protein 2)
- PPFIBP1 (PPFIB scaffold protein 1)
- EGLN3 (egl-9 family hypoxia inducible factor 3)
- FLNB (filamin B)
- USP3 (ubiquitin specific peptidase 3)
- SMAD3 (SMAD family member 3)
- COL6A3 (collagen type VI alpha 3 chain)
- AKAP13 (A-kinase anchoring protein 13)
- FNIP1 (folliculin interacting protein 1)
- SDK1 (sidekick cell adhesion molecule 1)
- SERPINE2 (serpin family E member 2)
- APLP2 (amyloid beta precursor like protein 2)
- ARHGAP21 (Rho GTPase activating protein 21)
- RAB2A (RAB2A, member RAS oncogene family)
- OXR1 (oxidation resistance 1)
- BIRC6 (baculoviral IAP repeat containing 6)
- GNAQ (G protein subunit alpha q)
- PFKP (phosphofructokinase, platelet)
- XPO1 (exportin 1)
- KCNMA1 (potassium calcium-activated channel subfamily M alpha 1)
- HNRNPA2B1 (heterogeneous nuclear ribonucleoprotein A2/B1)
- PIBF1 (progesterone immunomodulatory binding factor 1)
- LIMCH1 (LIM and calponin homology domains 1)
- VIM (vimentin)
- ATRX (ATRX chromatin remodeler)
- HIPK2 (homeodomain interacting protein kinase 2)
- USP34 (ubiquitin specific peptidase 34)
- NKD1 (NKD inhibitor of Wnt signaling pathway 1)
- TANC2 (tetratricopeptide repeat, ankyrin repeat and coiled-coil containing 2)
- USP9X (ubiquitin specific peptidase 9 X-linked)
- SERPINE1 (serpin family E member 1)
- MATR3 (matrin 3)
- HPCAL1 (hippocalcin like 1)
- ACTN4 (actinin alpha 4)
- RB1CC1 (RB1 inducible coiled-coil 1)
- CENPF (centromere protein F)
- NUP58 (nucleoporin 58)
- TPR (translocated promoter region, nuclear basket protein)
- CTBP2 (C-terminal binding protein 2)
- RNF145 (ring finger protein 145)
- CAMK2D (calcium/calmodulin dependent protein kinase II delta)
- SERINC3 (serine incorporator 3)
- NAP1L1 (nucleosome assembly protein 1 like 1)
- CD44 (CD44 molecule (IN blood group))
- PFKFB3 (6-phosphofructo-2-kinase/fructose-2,6-biphosphatase 3)
- ITPRID2 (ITPR interacting domain containing 2)
- TNIP1 (TNFAIP3 interacting protein 1)
- SNX9 (sorting nexin 9)
- BRD2 (bromodomain containing 2)
- TPM3 (tropomyosin 3)
- CD164 (CD164 molecule)
- RC3H1 (ring finger and CCCH-type domains 1)
- EPRS1 (glutamyl-prolyl-tRNA synthetase 1)
- UBE2E2 (ubiquitin conjugating enzyme E2 E2)
- AP3B1 (adaptor related protein complex 3 subunit beta 1)
- CTNNA1 (catenin alpha 1)
- HSPA9 (heat shock protein family A (Hsp70) member 9)
- ANKRD11 (ankyrin repeat domain 11)
- SH3PXD2A (SH3 and PX domains 2A)
- MED13L (mediator complex subunit 13L)
- RUNX1 (RUNX family transcription factor 1)
- SLC5A3 (solute carrier family 5 member 3)
- ACBD3 (acyl-CoA binding domain containing 3)
- PTMA (prothymosin alpha)
- NCOR2 (nuclear receptor corepressor 2)
- TRIM56 (tripartite motif containing 56)
- PHF3 (PHD finger protein 3)
- TNPO1 (transportin 1)
- ANKRD12 (ankyrin repeat domain 12)
- RBMX (RNA binding motif protein X-linked)
- PTK2 (protein tyrosine kinase 2)
- SLC35F3 (solute carrier family 35 member F3)
- TMSB4X (thymosin beta 4 X-linked)
- CLTC (clathrin heavy chain)
- HNRNPU (heterogeneous nuclear ribonucleoprotein U)
- SSH2 (slingshot protein phosphatase 2)
- TUBB4B (tubulin beta 4B class IVb)
- ATXN1 (ataxin 1)
- ATP11A (ATPase phospholipid transporting 11A)
- MYO10 (myosin X)

Decreased expression (100):
HSP90B1, ZC3HAV1, ERO1A, RSAD2, SEMA3C, IFIH1, RIGI, B4GALT5, NPEPPS, KANSL1, MGAT5, MDM2, DOCK4, IGF2, GAPDH, LMO7, WARS1, SAMD9, GULP1, KIAA1217, MYO1E, FNDC3A, SMYD3, INPP4B, WSB1,
KIAA1671, MAGI2, ASPH, IFIT2, HSPA5, TPM4, ANXA1, LMAN1, ITCH, ZMYM2, PEG10, AKAP9, CANX, KLF5, VRK2, NDRG1, RUFY1, UBN2, FN1, DSG2, SAR1A, PKP4, RPS25, ZNFX1, GPRC5A,
GOLPH3L, P4HB, RIT2, PARD3, DOCK9, CCDC186, GRB10, SPAG9, NEBL, CREBBP, BPTF, TANK, RCOR1, LDHA, PRRC2C, MAPK6, NUMB, CACNA2D1, RAB3GAP2, KYNU, MARCHF7, OASL, ARHGAP5, CPE, F3,
MUC16, PAPOLA, DDX17, CDK12, FBXO34, RPL31, IFIT3, CNOT2, KATNBL1, PALM2AKAP2, ARHGAP32, PDE4B, UGP2, PRSS23, GOLGB1, STAT6, TMTC2, MACC1, UHMK1, PIP4K2A, ABL2, NCOA6, ZC3H11A, TOR1AIP2, MICA
